Organism: Mus musculus
Source: Enrichr library HDSigDB Mouse 2021
Set type: gene signatures collected for Huntington's disease research
Resource: https://www.hdinhd.org/

Genes (244):
St18, Pcbp3, Ar, Onecut2, Lrtm2, Cfap54, Gabrd, Ehd1, Trim54, Eml5, Stxbp6, Gprin1, Cngb1, Col18a1, Igsf3, Slc27a2, Nfe2l3, Pcdhb7, Scn3a, Tifa, Igsf10, Tshz2, Cfap74, Grm6, Gpr85,
Calb1, Ddo, Naf1, Steap3, Fbln7, Lefty1, Fign, Hdc, Tmem120b, Tll1, Col19a1, Sbspon, Npepl1, Insyn2a, Anxa11, Fndc9, Pepf, Adam22, Tet3, Ildr2, Mpped2, Mcoln3, Sla, Col2a1, Tmem35a,
Rmnd5a, Ntn5, Pcdhb16, Gnrh1, Mlxipl, Themis, Gpc4, Ppfia2, Dach1, Chrna1, Depp1, Lrrc55, Pde1b, Foxo1, Npy1r, Bdnf, Galnt13, Ddc, Ptchd1, Pter, Aldh1a2, Prb1b, Tnnt2, Mreg, Cd36,
Rbm20, Mgarp, Lrriq1, Maml2, Dusp14, Cfap52, P2rx6, Galnt14, Lamb1, Slc4a7, Col11a2, Lonrf3, Exph5, Kirrel3, Pde8b, Pcdh15, Aqp3, Taf7l2, Plekha2, Svep1, Lratd1, Ubxn10, Garnl3, Pcdh20, Cavin4,
Tgfa, Pdia2, Adamts8, Gfra2, Jag1, Fance, Myo5b, Lefty2, Flrt3, Elmod1, Hdac1, Myb, Ngef, Sema3c, Chrd, Thoc3, Mipep, Mrtfb, Fam163b, C1qtnf9, C1ql3, Gsg1l, Ppl, Tekt2, Nphp1,
Tnfrsf25, Kcna4, P2rx2, Cdc42ep3, Nxf7, Spsb1, Rasgef1b, Pgc, Dennd2c, Ly96, Rfx3, Myh7, Csmd3, Pcdhb18, Ttc28, Gna14, Crip3, Mims2, Dgkb, Sncaip, Cfap69, Arid3b, Ptgfr, Kcnk1, Itga7,
Pcdhb13, Ccdc3, Slc30a3, Cnga3, Sumo2, Glcci1, Dsp, C1ql2, Btnl9, Btg3, N4bp2, Il17ra, Sema5a, Tmem44, Sgcg, Esyt3, Gjb5, Tmem108, Adamts5, Lypd6b, Ddit4l, Lingo2, Bnc2, Plk5, Stk17b,
Dact1, Smad3, Slc24a4, Gch1, Fat4, Ccno, Dnah6, Adra1b, Ppp1r1a, Slc9a5, Samd3, Klk1b3, Slc47a1, Adad2, Kctd4, Dnajc5g, Prox1, Cacna1c, Slc7a14, Syde2, Lrrtm4, Flcn, Pcdhb19, Cdh9, Dclk3,
Klhl20, Tiam1, Gabrq, Tmem266, Dock10, Rspo2, Slc8a2, Bhlhe41, Fam117a, Trhr, Tmem132e, Slc29a4, Ece2, Thsd7b, Slc12a8, Pdyn, Tshz1, Spon1, Edil3, Cyp2e1, Ccdc85a, Ntf3, Arhgap6, Zmat4, Jun,
Rskr, Fam114a1, Adra1a, Tamalin, Wnk4, Chst9, Pard3, Epha7, Rph3a, Postn, Cacna2d4, Inhba, Smad4, P3h3, Adamts16, Btg1, Jaml, Tbc1d8b, Grp

Gene list: Markers Of Dentate Gyrus In Hippocampal Formation PMID22996553
Study: PMID:22996553
